Gene list: EIF2AK4
Species: Homo sapiens
Database: Harmonizome dataset CM4AI KOLF21J CRISPRi Gene Perturbation Atlas
Description: eukaryotic translation initiation factor 2 alpha kinase 4. This gene encodes a member of a family of kinases that phosphorylate the alpha subunit of eukaryotic translation initiation factor-2 (EIF2), resulting in the downregulaton of protein synthesis. The encoded protein responds to amino acid deprivation by binding uncharged transfer RNAs. It may also be activated by glucose deprivation and viral infection. Mutations in this gene have been found in individuals suffering from autosomal recessive pulmonary venoocclusive-disease-2. [provided by RefSeq, Mar 2014] (NCBI Entrez Gene Database, 440275)
Set type: gene perturbation
Association: gene-gene perturbation associations by differential expression of gene A following perturbation of gene B
Measurement: gene expression by RNA-seq

Increased expression (264):
FPR1, TXNDC8, MAGEA6, DGAT2L6, TM4SF5, PGBDF, CASP4, UMOD, EPB42, TMEM191B, CCL5, RSPH6A, PLIN4, SPSB4, FAM3D, TAS2R3, OR5P3, HLF, SLC6A18, NYAP2, NR1H4, FBXL8, RXFP2, BSND, WT1,
AIFM3, CSMD3, LRRC63, TAS2R10, AVP, RASSF6, SLC39A12, TPRX1, CTAG2, FXYD2, CD34, ABRA, S100A5, CPB1, CRX, LRG1, ADH1B, GPR26, GPR21, C11orf87, CYP4F12, IRS2, SFTPB, ZNF556, OR2AJ1,
TMEM88, ACOT4, OR2I1, PCARE, CCDC187, DNAI7, VSIR, C3AR1, UNC93A, ROPN1L, FMO3, FOXN4, LMNTD1, CFAP97D1, H1-8, H3C15, LY6S, CIMAP1D, SMIM45, POU2AF2, CIBAR2, SEPTIN12, CFAP107, TENT5D, GSTT4,
H2BW1, DOK7, TSPAN1, SPATA25, RASAL3, INSRR, MYOC, LSP1, OR2L5, C1QTNF9, HAPLN2, ANXA10, NXPE2, REG4, GKN2, CCR3, CDKN2C, F5, SYT15, DYNAP, PCDHGC4, ROPN1, GPR83, LRRC72, PTH,
BLNK, TSPO2, PCDHA2, TCN1, OR9Q1, PLET1, NUTM2B, SLC6A13, AMER2, ODF1, BAHCC1, SHISA8, SLITRK1, MS4A2, ISL1, POTEI, MT1M, CFH, SIAH3, CHRM1, INF2, EMX2, TBC1D21, PTGIR, ERICH3,
OR56A4, PLA2G4D, COL11A2, KCNA6, EXTL1, GNG8, CYBB, DYTN, SPRN, EHF, GPR50, UBQLNL, HHATL, SLFN12L, PTGDR, RERGL, IFNE, AGAP2, SLX1B, OTOP2, VAV1, SDSL, CDH22, PCDHAC1, GBX1,
PF4V1, ANXA8, IFITM10, ANGPTL5, DKK1, SLC17A1, DMRTB1, MMP10, AICDA, TEX35, HLA-DQA2, IGF2, LAMP5, LY96, TBX1, TRPM8, SYT5, KLK7, ALLC, NAT16, SLC51B, PPIP5K2, BCL2L1, HEPHL1, JADE1,
EIF3H, ROBO2, ATG4D, UBXN7, MAT2A, APRT, RPS19BP1, RABGGTA, CDC50B, SAMD15, CCR6, SVEP1, CA1, MT1H, PJA1, MKNK2, MRPS5, MSRA, VGLL3, DAG1, ACKR3, MIA2, VAX2, MIER3, TEAD2,
COPRS, PARD6G, VPS37D, SYTL1, PDPN, TMEM259, PAK5, CRELD2, HAUS5, LARP4, BCLAF1, TYW3, PCDHB3, METTL23, AXIN1, ZNF862, WDR18, EML4, ACLY, TRIM61, ATPAF2, THAP11, MAPK1IP1L, RP1L1, SRP14,
JAKMIP3, FLAD1, CACNA1I, EPHA2, FRMD6, JPH1, TPT1, PFKFB4, DGCR8, LRRC4C, EI24, ZNF461, MYL6, YWHAB, GNPTG, BMP7, DISC1, HES1, POU2AF3, VMAC, ERH, CPNE1, RPP25L, BLOC1S4, ETFRF1,
LAD1, SLC2A11, PDLIM7, ZNF546, CSTPP1, WNT5B, NRBF2, TFCP2L1, TCF7L1, EPHB4, PACS1, ZSWIM8, COL8A1, TMED9

Decreased expression (158):
SPG11, TMEM79, TAS2R30, CHSY1, LOX, EIF2AK4, CFAP70, JSRP1, MYO1H, DNAJC12, CLNK, TBC1D22B, CDC7, TLN1, DIP2A, ZSCAN31, ZNF600, DDX39A, FBXO10, TMEM200C, AMPD3, RIBC1, GPD1, PRSS36, ATOH7,
RIPK4, GYS2, PODNL1, KIF12, ASCL5, TLDC2, TDRD1, GNAT2, YPEL4, PABPC1L2B, VCX3B, NHLRC4, TUBA3D, IFIT2, ACTL8, P2RY6, WEE2, ATG9B, NDST4, KCNJ2, FAM221B, PTGER1, LOC124900192, KCNK3, OTP,
OR56A1, KLK14, P2RX3, TUBA4B, LAGE3, EXOC3L2, IFT52, KCNT2, UBE2G1, SPATA45, CNTD1, NEMF, MBTPS2, MARCHF8, PSAT1, TMEM126A, PDE4D, PPIL6, TIMM17B, SYN2, GGACT, TEPSIN, IPO9, NR2C1, ARL9,
ZFAND3, ATG12, DDIT3, MELTF, SLC1A5, GARNL3, TP73, NTF4, SV2B, ADH6, PHKA1, ANKRD11, NR4A2, PRPF3, ZNF510, MZF1, FBLN7, MMP2, FAM185A, NHLRC3, SNCB, GOLGA2, PIBF1, RPRD2, GFOD2,
SCO1, PHGDH, MGAT5, NTNG2, VWF, TBC1D31, UBOX5, PEX26, GPR176, ATF7IP2, ERCC2, MFAP3, CPNE2, CRYZ, AKT3, AR, RAD23A, PWP1, PSMD5, BMPR1B, SLC14A1, SMIM47, PLTP, MAD2L2, AUTS2,
PABPC4L, ZNF568, ASPG, SDHAF4, EDNRB, KNSTRN, LMF1, AMMECR1L, MAGI2, MCTP2, RGS10, NMRK2, MTHFD2, CES3, PRMT5, SESN2, EXOSC8, KIAA1958, ADH5, LINS1, POLL, DUSP11, GGCX, FCHSD2, HSD17B10,
COX11, GID4, ANKRD39, SLC41A1, SRPRA, RNPC3, CRB3, SLC15A3
